Organism: Homo sapiens
Source: Enrichr library LINCS L1000 Chem Pert
Set type: genes differentially expressed after treatment with a drug or compound
Resource: https://clue.io/

Up-regulated or higher (74):
FBXO24, ELAVL2, EDEM3, CNOT4, FDFT1, TAF1A, ATXN7L1, NR1H2, UBQLN2, TCERG1, CAPG, PSMB10, ELK1, STXBP1, ENC1, ALMS1, DYRK1B, TP53, ZNF93, BHLHE40, NUP133, ARHGAP11A, DUSP22, AKR7A2, ACTG1,
FRS2, CYP2A7P1, TRIM13, ADH5, ARL4A, ADAP2, RBM6, ZRSR2, GDF10, ZSCAN12, GLE1, RAC2, CDC40, SH3BP5, AMACR, NPRL3, ECH1, ENDOU, DGCR6L, ETV2, FASTKD2, NOSIP, DDB2, RAD50, B9D2,
GNL3L, ATP2B1, ZSCAN16, CA3, CD3G, CCDC177, CRYZ, PNP, FOXL1, CUL5, PSMA7, MISP, ACKR4, H2BC8, CDH8, ZYX, ACSBG1, ELOVL6, GABRB3, EI24, ACOX3, CADM4, CDC20, CFLAR

Down-regulated or lower (180):
NENF, GPX7, STAT5B, CYP2D6, HNRNPC, COX7C, COL5A1, PRUNE1, ADAM5, CEACAM21, C7, WASF3, TRAM2, IKBKE, LAGE3, ARAP3, ANKHD1, AKAP8L, GNAS, IL1B, ASTN1, CD47, CHRNA5, H2AC8, CNOT4,
ASB1, GUCA2B, CIAO3, AMD1, KHDC4, CDC42EP3, ADGRE3, OXCT1, GK, CLTC, FRAT2, ATP5MJ, GAS7, ASNS, CDC16, COX6A1, GFI1B, BTN3A1, ADCY1, ALOX12B, ADAM10, EED, EGFR, NUCB2, ARHGDIB,
CLDN15, FUT2, ANKRD27, TFDP1, NOP14-AS1, ARMCX5, FGF18, ANKRD12, RPL39L, PPP1R13B, CD40, CENPA, ALOX5, ADGRA2, DEGS1, EIF4EBP1, SGF29, ARSB, ARMC8, DBN1, C1orf35, BCAR3, ALAD, RALGDS, COX5B,
ARL1, FGFR2, GTF2A1, HROB, ABHD2, MYL9, GNB3, ACOT13, COA1, BCL6, DDR1, ADAM22, H2AC6, CHRNA4, CRYBB1, GABRG2, GUCY1A2, BTD, DUSP3, CD6, BCAP29, GMIP, GMPR2, ATP6V0A1, CXCL1,
CDC14A, COL4A6, APPBP2, SACK1E, GARNL3, GPAA1, RPN1, ALOX12, GPLD1, FXYD3, ACTB, EPOR, USP7, ANKLE2, CES3, CYP3A5, AMH, GPATCH3, CIC, ACTR5, SATB1, BCKDHB, DYNC1H1, ELMO1, ARHGEF40,
GP9, APAF1, ERI2, CLDN9, PSME2, ATP6V1D, GNA11, ARHGAP26, H2AC4, CDC123, GABRA5, CACNG1, CD84, ZC2HC1C, CRK, GRK3, ATP8B4, HAL, BMP10, DAXX, CDKL5, DENND5A, GPM6A, CDH18, BAD,
JMJD6, TIMM17B, ITGB5, GPR25, PAFAH1B3, KIF14, EIF4G1, AMBRA1, GJB5, KIFBP, GRIA2, FOLH1, PEX11A, CDHR5, ANXA3, SNCA, LSR, CD86, BACH1, FERMT2, PTPRC, ACTA1, FRAT1, GTPBP4, AASS,
DLX4, DDOST, H2BC5, FUBP1, DCAKD

Set: CPC015 MCF7 24H-homosalate-10.0
